# Anethole trithione_H4

Organism: Homo sapiens
Source: Harmonizome dataset Tahoe Therapeutics Tahoe 100M Perturbation Atlas
Set type: drug perturbation
Association: gene-drug perturbation associations by differential expression of gene following drug perturbation
Measurement: gene expression by RNA-seq

Anethole trithione perturbation in H4 cell line (Tahoe Therapeutics)

Increased expression (100):
- GAPDH (glyceraldehyde-3-phosphate dehydrogenase)
- PLOD2 (procollagen-lysine,2-oxoglutarate 5-dioxygenase 2)
- AKAP12 (A-kinase anchoring protein 12)
- HNRNPA2B1 (heterogeneous nuclear ribonucleoprotein A2/B1)
- PLEC (plectin)
- GBE1 (1,4-alpha-glucan branching enzyme 1)
- MYH9 (myosin heavy chain 9)
- HYOU1 (hypoxia up-regulated 1)
- MT2A (metallothionein 2A)
- KDM4B (lysine demethylase 4B)
- STK17A (serine/threonine kinase 17a)
- APLP2 (amyloid beta precursor like protein 2)
- HDAC4 (histone deacetylase 4)
- PRELID2 (PRELI domain containing 2)
- NUCKS1 (nuclear casein kinase and cyclin dependent kinase substrate 1)
- CAMTA1 (calmodulin binding transcription activator 1)
- HIVEP2 (HIVEP zinc finger 2)
- RPL3 (ribosomal protein L3)
- RPL11 (ribosomal protein L11)
- PPP1R15A (protein phosphatase 1 regulatory subunit 15A)
- PFKFB4 (6-phosphofructo-2-kinase/fructose-2,6-biphosphatase 4)
- ZSWIM6 (zinc finger SWIM-type containing 6)
- SQSTM1 (sequestosome 1)
- NAV1 (neuron navigator 1)
- TPT1 (tumor protein, translationally-controlled 1)
- CALN1 (calneuron 1)
- MT1X (metallothionein 1X)
- INTS6 (integrator complex subunit 6)
- CEP128 (centrosomal protein 128)
- HSP90AA1 (heat shock protein 90 alpha family class A member 1)
- MAD1L1 (mitotic arrest deficient 1 like 1)
- TXNRD1 (thioredoxin reductase 1)
- UMAD1 (UBAP1-MVB12-associated (UMA) domain containing 1)
- H1-4 (H1.4 linker histone, cluster member)
- FUS (FUS DNA/RNA binding protein)
- GYS1 (glycogen synthase 1)
- PRKDC (protein kinase, DNA-activated, catalytic subunit)
- H1-2 (H1.2 linker histone, cluster member)
- PIAS2 (protein inhibitor of activated STAT 2)
- FAM219A (family with sequence similarity 219 member A)
- KLHL29 (kelch like family member 29)
- RPL35 (ribosomal protein L35)
- ACTN1 (actinin alpha 1)
- KDM3B (lysine demethylase 3B)
- SEL1L (SEL1L adaptor subunit of SYVN1 ubiquitin ligase)
- AGAP1 (ArfGAP with GTPase domain, ankyrin repeat and PH domain 1)
- PTPRD (protein tyrosine phosphatase receptor type D)
- RALY (RALY heterogeneous nuclear ribonucleoprotein)
- WWOX (WW domain containing oxidoreductase)
- ATP2B1 (ATPase plasma membrane Ca2+ transporting 1)
- PPFIA4 (PPFI scaffold protein A4)
- HNRNPH1 (heterogeneous nuclear ribonucleoprotein H1)
- SFTPA2 (surfactant protein A2)
- BCAR3 (BCAR3 adaptor protein, NSP family member)
- ASPH (aspartate beta-hydroxylase)
- FTL (ferritin light chain)
- EEF2 (eukaryotic translation elongation factor 2)
- FBXL7 (F-box and leucine rich repeat protein 7)
- PUM1 (pumilio RNA binding family member 1)
- SERPINE1 (serpin family E member 1)
- BABAM2 (BRISC and BRCA1 A complex member 2)
- BRD2 (bromodomain containing 2)
- CREBBP (CREB binding lysine acetyltransferase)
- MCL1 (MCL1 apoptosis regulator, BCL2 family member)
- RALGAPA2 (Ral GTPase activating protein catalytic subunit alpha 2)
- HNRNPM (heterogeneous nuclear ribonucleoprotein M)
- ZFYVE28 (zinc finger FYVE-type containing 28)
- SIPA1L1 (signal induced proliferation associated 1 like 1)
- PTPN14 (protein tyrosine phosphatase non-receptor type 14)
- TMED9 (transmembrane p24 trafficking protein 9)
- RPS2 (ribosomal protein S2)
- CD44 (CD44 molecule (IN blood group))
- C3 (complement C3)
- STC1 (stanniocalcin 1)
- PABPC1 (poly(A) binding protein cytoplasmic 1)
- UBA2 (ubiquitin like modifier activating enzyme 2)
- COL6A1 (collagen type VI alpha 1 chain)
- SKI (SKI proto-oncogene)
- ARHGEF10 (Rho guanine nucleotide exchange factor 10)
- NUMA1 (nuclear mitotic apparatus protein 1)
- DYNC1H1 (dynein cytoplasmic 1 heavy chain 1)
- PIEZO1 (piezo type mechanosensitive ion channel component 1 (Er blood group))
- PCBP3 (poly(rC) binding protein 3)
- SMYD3 (SET and MYND domain containing 3)
- RPS21 (ribosomal protein S21)
- SEM1 (SEM1 26S proteasome subunit)
- C1R (complement C1r)
- EIF4G2 (eukaryotic translation initiation factor 4 gamma 2)
- GNG12 (G protein subunit gamma 12)
- NASP (nuclear autoantigenic sperm protein)
- MSN (moesin)
- SLC6A6 (solute carrier family 6 member 6)
- TPD52 (tumor protein D52)
- FLNA (filamin A)
- AGPAT5 (1-acylglycerol-3-phosphate O-acyltransferase 5)
- PDIA4 (protein disulfide isomerase family A member 4)
- PITPNC1 (phosphatidylinositol transfer protein cytoplasmic 1)
- CEP112 (centrosomal protein 112)
- NEDD4L (NEDD4 like E3 ubiquitin protein ligase)
- SPTAN1 (spectrin alpha, non-erythrocytic 1)

Decreased expression (100):
- IGFBP3 (insulin like growth factor binding protein 3)
- CXCL8 (C-X-C motif chemokine ligand 8)
- GRB10 (growth factor receptor bound protein 10)
- HSPA5 (heat shock protein family A (Hsp70) member 5)
- TPM4 (tropomyosin 4)
- LOX (lysyl oxidase)
- FN1 (fibronectin 1)
- SEMA5A (semaphorin 5A)
- ZC3HAV1 (zinc finger CCCH-type containing, antiviral 1)
- CADM1 (cell adhesion molecule 1)
- COL6A3 (collagen type VI alpha 3 chain)
- SEMA3A (semaphorin 3A)
- EGFR (epidermal growth factor receptor)
- DST (dystonin)
- LMAN1 (lectin, mannose binding 1)
- INHBA (inhibin subunit beta A)
- PGK1 (phosphoglycerate kinase 1)
- SBF2 (SET binding factor 2)
- VIM (vimentin)
- GARS1 (glycyl-tRNA synthetase 1)
- TNS3 (tensin 3)
- TNNC1 (troponin C1, slow skeletal and cardiac type)
- NALF1 (NALCN channel auxiliary factor 1)
- SPAG9 (sperm associated antigen 9)
- AFAP1 (actin filament associated protein 1)
- GOLGB1 (golgin B1)
- IFIT2 (interferon induced protein with tetratricopeptide repeats 2)
- NAMPT (nicotinamide phosphoribosyltransferase)
- HILPDA (hypoxia inducible lipid droplet associated)
- NDRG1 (N-myc downstream regulated 1)
- PDIA3 (protein disulfide isomerase family A member 3)
- LDHA (lactate dehydrogenase A)
- P4HA1 (prolyl 4-hydroxylase subunit alpha 1)
- AHNAK (AHNAK nucleoprotein)
- HSPA9 (heat shock protein family A (Hsp70) member 9)
- DGKD (diacylglycerol kinase delta)
- ANTXR2 (ANTXR cell adhesion molecule 2)
- CANX (calnexin)
- TIMP3 (TIMP metallopeptidase inhibitor 3)
- ENO1 (enolase 1)
- MMP12 (matrix metallopeptidase 12)
- ZCCHC7 (zinc finger CCHC-type containing 7)
- SEC31A (SEC31 homolog A, COPII component)
- TTC3 (tetratricopeptide repeat domain 3)
- ITGB1 (integrin subunit beta 1)
- GDF15 (growth differentiation factor 15)
- EXT1 (exostosin glycosyltransferase 1)
- TEAD1 (TEA domain transcription factor 1)
- PMAIP1 (phorbol-12-myristate-13-acetate-induced protein 1)
- IARS1 (isoleucyl-tRNA synthetase 1)
- RTN4 (reticulon 4)
- IGFBP5 (insulin like growth factor binding protein 5)
- ZFAND3 (zinc finger AN1-type containing 3)
- WARS1 (tryptophanyl-tRNA synthetase 1)
- HSP90B1 (heat shock protein 90 beta family member 1)
- WASF2 (WASP family member 2)
- GFPT1 (glutamine--fructose-6-phosphate transaminase 1)
- IGF2 (insulin like growth factor 2)
- LYPD6B (LY6/PLAUR domain containing 6B)
- GOLGA4 (golgin A4)
- ANKIB1 (ankyrin repeat and IBR domain containing 1)
- SASH1 (SAM and SH3 domain containing 1)
- ERRFI1 (ERBB receptor feedback inhibitor 1)
- NBEAL1 (neurobeachin like 1)
- LRRC49 (leucine rich repeat containing 49)
- PTGS2 (prostaglandin-endoperoxide synthase 2)
- RFX8 (regulatory factor X8)
- ZMYND8 (zinc finger MYND-type containing 8)
- PPFIBP1 (PPFIB scaffold protein 1)
- CREB5 (cAMP responsive element binding protein 5)
- CEMIP (cell migration inducing hyaluronidase 1)
- ADARB1 (adenosine deaminase RNA specific B1)
- DDX60 (DExD/H-box helicase 60)
- RIGI (RNA sensor RIG-I)
- IFIT3 (interferon induced protein with tetratricopeptide repeats 3)
- COPB1 (coat protein complex I subunit beta 1)
- CALD1 (caldesmon 1)
- RAI14 (retinoic acid induced 14)
- RBPJ (recombination signal binding protein for immunoglobulin kappa J region)
- ATRX (ATRX chromatin remodeler)
- SRP54 (signal recognition particle 54)
- DLG1 (discs large MAGUK scaffold protein 1)
- VDAC1 (voltage dependent anion channel 1)
- CD109 (CD109 molecule)
- MAP1LC3B (microtubule associated protein 1 light chain 3 beta)
- FNDC3B (fibronectin type III domain containing 3B)
- SDK1 (sidekick cell adhesion molecule 1)
- COG5 (component of oligomeric golgi complex 5)
- OSMR (oncostatin M receptor)
- ITGA3 (integrin subunit alpha 3)
- HYCC1 (hyccin PI4KA lipid kinase complex subunit 1)
- TAX1BP1 (Tax1 binding protein 1)
- KCNQ5 (potassium voltage-gated channel subfamily Q member 5)
- SRSF11 (serine and arginine rich splicing factor 11)
- SMAD3 (SMAD family member 3)
- HM13 (histocompatibility minor 13)
- RBM39 (RNA binding motif protein 39)
- MDM2 (MDM2 proto-oncogene)
- PDE10A (phosphodiesterase 10A)
- HS6ST3 (heparan sulfate 6-O-sulfotransferase 3)
